Protopine
Homo sapiens, Enrichr library LINCS L1000 Chem Pert Consensus Sigs

Set type: genes differentially expressed after treatment with a drug or compound
Resource: https://maayanlab.cloud/sigcom-lincs/#/Download

Up-regulated or higher (245):
KAZN, MYBPC1, TSHR, ARHGAP6, NFATC3, GOLM1, CCN1, CPE, RGS1, PLCB3, CTSG, GTPBP8, STOM, AKR1B1, TTN, APMAP, YME1L1, CCNB2, RRAGD, PRG2, CKM, HMGB2, PDIA3, SMS, EIF4G1,
CYFIP2, KLK2, KCNJ16, CCDC28A, LCN2, TNNI1, CDKN2C, SIM2, PRPF4, HSD17B4, STUB1, BID, FAM111A, ABAT, PRKCQ, ODC1, IKZF1, SAP30BP, CYP4B1, COL4A3, CAMP, TENT5A, ALOX5, JPT1, TPM2,
PCNA, PDE8B, PDIA4, KIF20A, PGF, MYL6B, CAV1, C2CD5, SLC26A4, SRGN, VEGFC, COTL1, NBEA, CCL21, SLC37A4, HBD, NELL2, ATP5IF1, DMXL1, DKK1, ARHGAP25, SELENOP, ID3, CCNG2, PERP,
LYZ, TNNI2, ATP8A1, PVALB, USP13, UPF3B, CSGALNACT1, PLEK, TIAM1, NIPSNAP2, ZBTB18, MYL2, ELOVL2, UBE2B, PALLD, TESC, BASP1, PPP3CA, IGSF3, PDGFC, OAT, ANPEP, TMSB15A, CDS1, DES,
FSTL1, CDC20, DOP1B, EPB41L4B, DCSTAMP, DUOX2, MDK, HSPA4, MS4A3, DEFA4, BLNK, HOXA10, SEPHS1, NUSAP1, NEFH, FST, SKAP2, ACTA1, OLFM4, CSRP2, VPS28, PPP1R13B, EPX, PTTG1, MAGEB2,
PARM1, CAV2, MYL1, SINHCAF, MID1, TG, TAL1, EFNB2, MYOT, LAMB1, SCD5, IFT57, MACROD1, WBP1L, CHIT1, SLN, TPM4, GPX3, DNAJC9, CLU, NME4, NR2F1, MAP3K5, ADIRF, NMU,
ANXA3, PDE4D, APOB, COCH, PKIA, MAGEA12, NEK2, CKS2, SMURF2, TBL1X, MAGEA3, CCL19, GABRE, COL15A1, ZBED2, CADPS2, CSF2RB, IL2RG, CEACAM8, ID1, NUP85, SRPX, WWOX, TBC1D9, LY75,
TNNC2, LXN, CITED2, ELANE, COBL, SLC39A4, CRISP3, NID2, MAGEA6, CDCA4, CDH1, PAK2, DNAJC15, ABCA5, G0S2, DCXR, DLX2, JMJD6, ZNF274, PDE4B, CLC, TCAF1, MAF, ARG2, MAP1LC3B,
BANK1, TRAPPC4, ACTA2, ERAP2, HHEX, CLCN7, ARHGAP29, IGSF6, ANKRD6, GALC, LPL, HMGB1, PEX11A, G3BP2, TFRC, IGLL1, PLA2G4C, FHL1, CD40, NQO2, RTN2, HOXC6, CCDC86, CREM, FXYD5,
MMP9, MARCKSL1, FUCA1, S100P, KLHL41, MSMB, TARP, PAX5, TMEM131L, PRPSAP1, PCP4, TRAPPC2, NUDT11, MGAM, CHST15, ACAT2, MPO, SERPINB9, PLA2G7, STIMATE

Down-regulated or lower (247):
ABCA8 ACP6 ADAM10 AGT AHNAK2 AK4 AKR1C3 ALG8 AMDHD2 AMIGO2 ANXA5 AP1S2 APLP1 AQP1 AQP3 ARPP19 ASCL1 ASNS ASPA BAALC BCL2L2 C1QTNF3 C3 CADM1 CAPN9
CAPNS1 CASP1 CD9 CDC42EP3 CDH2 CDKN2A CFB CHAC1 CHEK1 CHL1 CHP1 CLDN10 CLEC2B CLNS1A COL14A1 COMP COPS7A CPB1 CRIP1 CRIP2 CX3CL1 CX3CR1 CXCL14 CYB5R2 CYP2J2
DAAM2 DAPK1 DKK3 DNAJA3 DST E2F2 EDIL3 EGR3 EIF5 EIF5A EMP1 EMX2 ENO2 ENTPD6 EPHB2 EPYC ERF ERP29 ETNPPL F3 FBL FGFR1 FGFR3 FLG FOSL2
FOXG1 FRY GAB2 GASK1B GATA6 GGNBP2 GPI GPM6B GPRC5B GPX1 GRIA2 HEY1 HIPK3 HLA-B HLA-DPB1 HMGCS1 HNMT HP HSPA2 HSPA6 IFIT1 IFITM1 IGHMBP2 IL6R INTS3
IPO7 ISG20 ITIH5 ITM2C KCNN4 KDELR1 KLF2 KLF4 KLK6 KRT6A KRT6B LAMC2 LIF LTBR LYPD1 MAFB MBP MCCC1 MCL1 MEX3D MFAP3L MFAP5 MFGE8 MKNK1 MLH1
MMP7 MOXD1 MPDU1 MRPS2 MSX1 MTA1 MTMR11 MUC5B MYH10 NACC2 NCALD NCOR2 NFKBIA NPAS2 NRGN NSMF OAS2 OASL OXA1L OXTR P2RX4 PAEP PAK1 PCSK1N PDGFRA
PEA15 PHACTR1 PIK3C2A PLD3 PLEKHA5 PLEKHB1 PNMA2 PNOC PODXL POP5 PPFIA1 PPP1R15A PRR7 PRUNE2 PSAT1 PSMD2 PTGIS PTPRD RAB17 RABAC1 RBM34 RBP1 RGS4 RHOB RIMBP2
RIPOR2 RNF167 RNF34 RNH1 RTP4 RUBCNL RUNX1 S100A2 SAMHD1 SCG2 SCG5 SCGB2A1 SCNN1A SCRG1 SDC1 SEMA3B SEMA3C SERPINA3 SERPINA5 SFTPB SLC26A2 SLC39A8 SLPI SMPD1 SOSTDC1
SOX17 SPINK1 SPON1 SPRED2 SST ST3GAL6 STK38L STX18 STX1A SYBU SYNJ2 TAGLN2 TANK TBCB TFF3 THBS1 THBS2 TKTL1 TLR4 TMEM147 TMEM14A TMEM259 TMEM45A TNFAIP2 TRAF5
TRIAP1 TRIB2 TRIM22 TRIM29 TRIM36 TRPS1 TSC22D3 TUBB2A TUBB2B TXNDC9 UCHL1 VCAN VKORC1 VLDLR WFDC2 XBP1 ZEB2 ZNF146 ZNF468 ZNF586 ZNF587 ZW10
